Alprazolam
Homo sapiens, Enrichr library LINCS L1000 Chem Pert Consensus Sigs

Set type: genes differentially expressed after treatment with a drug or compound
Resource: https://maayanlab.cloud/sigcom-lincs/#/Download

Up-regulated or higher (242):
RAB40B, PDP1, ARMCX3, USP9X, RAB32, CAPN3, PCNA, MFAP3L, CPVL, DLD, BTG2, VAMP1, PUF60, DNAJC6, SORT1, ACTB, PHLDA2, SEMA3B, CD70, FA2H, CASP10, AKR7A2, AGT, SLC17A5, RPS5,
EIF2S3, PLEKHB1, STK38L, SGK1, BAD, GABARAPL2, GLO1, EIF3F, NPIPB3, MT1F, MXRA7, POLR2J2, ATP8B1, BLNK, TAX1BP3, MYRF, NFATC3, CARHSP1, CHEK1, CHGB, TNFSF9, PPM1D, CSRP1, LGALS1, DSE,
MAMLD1, MDH1, BLVRA, RAB11FIP1, ABAT, FTH1, HERPUD1, LHPP, ELANE, TG, CADM1, GATA6, EIF5, DCN, ID1, TLE4, PROM1, DUSP11, GNAI2, SPINK2, PON3, GSN, STIP1, FBXO2, GTF2H3,
GADD45B, CCNB1, RTN3, CYB5R1, PDGFRL, CDC20, SMAD7, EIF4A3, BIK, HSPA6, JMJD6, CA2, SLC17A6, CCNB1IP1, DNAJB1, EEF2, PEG10, LDHB, TRAM1, RPL13, SEC11A, NPC1, PIEZO2, BAX, GNAS,
HNRNPL, HACD1, MYOF, CLU, RTL8C, GRN, PCLAF, FGF9, CRYBG3, ITM2A, EFHD1, SESN1, SGCE, RNASE3, ITGB4, APLP1, ALOX5AP, MS4A3, ZNHIT1, RPS25, ZNF277, CES1, DAPK1, MT1E, HMG20B,
KIF14, THBS2, FZD2, PRDX1, TIGAR, SELENOP, RGS16, CLIC3, COL9A3, KRT7, MAN2A1, TCN1, MAGEB2, CFD, GRAMD2B, TES, CPS1, FUT8, NAB2, POLR2J, MYO1D, COG2, FOLR1, CAT, CUX1,
VPS72, MICB, PCCB, SCPEP1, LITAF, ATP6V1D, PFN2, DTX4, PADI2, INA, AVPI1, RRAGC, ST18, GPR137B, RAB2A, L1CAM, DEPTOR, CKB, AKR1B1, TXNIP, CXCL10, IGSF1, FUCA1, CPD, EGR2,
SIX1, SLC12A8, CDKN1C, NHERF1, IRF4, MGST3, CXCL12, UBA1, PLAAT3, C1GALT1, SULT1C2, VCAM1, RGS1, ADAMTS5, IER5, SLC31A2, AIM2, HHEX, CLIC4, CDKN1A, ROGDI, CTSG, OXA1L, SLC1A3, NXN,
MT1X, APOD, EPB41L2, RNASE2, POR, WIPI1, TENT5A, EEF1D, GPX4, RNMT, GOLT1B, PTGER4, HBP1, PMAIP1, MAP7, ABCA2, HSPA1A, TMEM50B, CPNE1, PKM, SH3GL3, PRRG1, ZKSCAN1, CHI3L1, ANOS1,
MICU1, TUBB4A, RPS27L, FEZ1, PNMA8A, NBPF10, GAS1, FGF1, CAPG, GAS6, MT1G, TMSB15A, UGT8, NR4A3, DNAJB9, CGA, KIF1B

Down-regulated or lower (247):
UPP1 PRPS2 MERTK FABP6 S100A9 DCHS1 PLTP DSG3 ECM1 CYB561 CIAPIN1 CYTL1 DACH1 HOPX SPRY2 IL1RN ANGPT2 KRT15 IL7R S100A8 SLC39A8 NMI SPARCL1 CSGALNACT1 KRT5
CNR1 TACSTD2 TRH KHDRBS3 PRR7 FKBP11 TSPYL5 STAG2 FZD10 RAD23B KRT6A IARS2 SPRR3 TGFA TM4SF1 THBS4 GUCY1A1 CORO1A RCN1 P3H2 ALDH1A3 GZMA KDM5D TMC5 RGS5
LCK ROBO1 MDK LEF1 ADGRG2 IL13RA2 CD52 ACSL5 SPRY4 ABCE1 PDLIM4 MYC KLK2 KLK3 CSRP2 FGF13 VWF MANSC1 SDC2 MREG IL27RA PPOX GLIPR1 TMX4 SYBU
TMEM268 NCKAP1 CEACAM5 MAPKAPK5 CSTA KRT14 GREM1 S100A7 CHFR ABLIM1 EOGT POLR2H CBR3 HTRA1 PALMD GNG12 JADE2 KRT19 SMS CHL1 CALML3 MGST2 CHST2 HSPB8 DPP4
AZGP1 SPINT1 EMP3 SUSD5 STEAP1 DSC3 STK32B PTGER2 TRIM14 COL6A3 LPAR6 FST KRT13 MICALL1 CA12 ATP1A1 SCD TSPAN8 CXCL1 CELF2 PDZRN3 CD302 FXYD3 KRT23 GPX2
ELK3 TXN PSD3 TMPRSS11E RHCG SLC7A1 TP63 EMP2 PSMD2 TRPV2 TFRC CDH6 SERPINA1 ESR1 CHRDL1 GNL3 EDNRA ANXA1 AP2M1 POSTN KLK11 IVL S100A2 COL1A2 CNOT9
SPDEF XPOT UTP14A MFSD1 SORD ERG SFN TRIB2 STAT6 ZNF589 LAMB3 F12 TRIM29 CFI IRAK1 COL3A1 CCL19 ECT2 NPY CYCS HAT1 NELL2 APOLD1 SERPINF1 CXCL14
CCT2 PTPRCAP HNRNPAB KIAA0753 S100A10 GAD1 COL6A2 GABRE MCTP1 SLC1A1 PLCB1 AMMECR1 PPM1F PARP2 LY6D PLK1 TXLNA FJX1 MEOX1 GGCT EIF1AY LYZ SEH1L EHD3 DDX10
CRCT1 NOP16 IFI16 CPE RNPS1 PKP1 CX3CL1 SPRR1B ABCC1 PDIA3 SPRR1A LTB TFPI2 SORL1 UBE2C MYH11 PAK1IP1 PLN PI3 PLPPR4 NME4 IFRD2 SRPK1 ECPAS SPINK5
MMP3 MMP9 GTF3A KRT6B TBC1D9 RDH11 RPS4Y1 CTSO TMEM100 CEACAM6 NUP50 C1R SPRR2B SPART GJA1 CCL20 KLK10 NPAS2 SORBS2 RPIA AQP3 ELOVL6
